GSE100316_7_v_4_mtor_mouse
Mus musculus (genes given as human orthologs), Harmonizome dataset RummaGEO Gene Perturbation Signatures

lung inflammatory dcs wt /variation wild type littermate house dust mite (hdm) treated d17 hdm vs spleen ko /variation mtor {delta}apc steady state facs purified dcs mtor{delta}apc (RummaGEO, )

Study: GSE100316
Link: https://rummageo.com/term-search?q=GSE100316
Set type: gene perturbation
Association: gene-gene perturbation associations by differential expression of genes across RNA-seq samples from NCBI GEO
Measurement: gene expression by RNA-seq

Increased expression (1216):
ABCA5, ABL1, ACAP1, ACIN1, ADAM11, ADAM22, ADAM23, ADAT1, ADCY6, ADGRA2, ADGRG5, ADGRL1, AGR2, AKAP11, AKAP8, AKAP8L, AKNA, AKR7A2, AKT3, ALKBH1, AMBRA1, AMIGO1, AMPD3, ANGPTL1, ANKLE1,
ANKLE2, ANKRD1, ANKRD10, ANKRD13A, ANKRD13C, ANKRD13D, ANKRD44, ANKRD49, ANP32E, AP1S3, APBB3, APOBEC3H, ARF6, ARGLU1, ARHGAP11A, ARHGAP15, ARHGAP27, ARHGAP30, ARHGAP32, ARHGEF10, ARHGEF25, ARHGEF39, ARHGEF6, ARID1A, ARID4A,
ARID4B, ARL10, ARL2BP, ARL4A, ARPC5L, ASB2, ASCC1, ASH1L, ASPM, ASRGL1, ATAT1, ATF6B, ATOH8, ATP2A3, ATP4A, ATP8B2, ATRX, ATXN7, AURKA, AVPI1, B4GALT4, BACH2, BAG4, BAHCC1, BANP,
BAZ1B, BAZ2A, BAZ2B, BBX, BCL11A, BCL6, BCL7A, BCL9, BEX3, BFSP2, BIRC2, BIRC5, BIRC6, BLOC1S2, BMP1, BMP2K, BMPER, BOLL, BORA, BRCA1, BRD3, BRD8, BRI3BP, BRPF3, BTG1,
BTG2, C17orf100, C1orf162, C1orf21, C22orf39, C2CD3, C2CD5, C5orf34, CACFD1, CACNA1S, CACNB3, CARMIL2, CARNS1, CASC3, CASP2, CBFA2T3, CBFB, CBX1, CBX2, CBX3, CBX4, CBX6, CBX7, CCDC102A, CCDC134,
CCDC28B, CCDC50, CCDC69, CCDC88B, CCL27, CCN2, CCNA2, CCND1, CCNT1, CCNT2, CCR3, CCR4, CD226, CD244, CD27, CD2AP, CD34, CD3E, CD5, CD7, CD74, CD80, CD82, CD83, CDC14A,
CDC5L, CDC7, CDCA2, CDCA3, CDCA7, CDCA7L, CDCA8, CDH22, CDK14, CDK2AP1, CDKN1B, CDON, CDYL2, CEBPZ, CELF2, CELSR1, CENPA, CENPE, CENPF, CENPS, CEP120, CEP295, CEP350, CEP55, CEP57L1,
CEP63, CEP68, CEP70, CEP85, CEP85L, CFAP65, CFAP97, CHD3, CHD6, CHEK1, CHGA, CHN2, CHST15, CHST3, CIBAR1, CIITA, CIRBP, CIT, CKB, CLASP2, CLCF1, CLK1, CMTM8, CNBP, CNN2,
CNOT1, CNOT2, CNOT6, CNOT7, CNPY3, CNTRL, CNTROB, COA8, COG5, COIL, COL27A1, COP1, CORO1A, CORO2A, CPN1, CPT1C, CREB1, CREBBP, CRTC2, CRYZ, CSNK1G3, CSPP1, CTCF, CTNNA3, CYB561D1,
CYFIP2, CYLD, CYP27A1, DAPL1, DAPP1, DBF4, DBR1, DCAF12, DDR1, DDX17, DDX5, DDX6, DEDD2, DEK, DENND1C, DENND2C, DENND4A, DENND5A, DENND5B, DENND6B, DGUOK, DHX15, DHX57, DHX9, DIABLO,
DIPK1B, DMC1, DMTF1, DMWD, DNA2, DNAH14, DNAJC22, DNAJC7, DNAJC9, DNASE1L3, DOCK11, DOCK5, DOP1A, DPF2, DPH7, DPP4, DPY19L1, DSCAML1, DTL, DUT, DZIP1, E2F8, EBI3, EEF1A1, EEF1AKMT2,
EEIG1, EFCAB14, EGR3, EHMT1, EID1, EIF3F, EIF4B, EIF4ENIF1, EIF4G3, EIF5, ELAC1, ELMO1, ELOVL5, EML3, EML4, EML5, ENDOV, ENTPD6, ENTREP3, EP400, EPB41, EPB41L4B, EPC1, EPM2AIP1, EPOP,
EPS8L2, EPSTI1, ERCC6L, ERLIN1, ESCO2, ETNK1, ETV6, EXOC6, EXOSC5, EXOSC6, EXOSC7, EXOSC8, EZH2, FAAP20, FAM131A, FAM133B, FAM184A, FAM199X, FAM234B, FANCL, FASLG, FAU, FBL, FBRS, FBXL12,
FBXO21, FCHO1, FGD3, FGFR1, FHIT, FIGNL1, FILIP1L, FIP1L1, FKBP3, FKTN, FLNB, FLT3, FMNL1, FNBP4, FOXD2, FOXM1, FOXS1, FRAT1, FRAT2, FRMD5, FRYL, FSCN1, FUBP1, FUS, FYCO1,
G3BP1, GABARAPL2, GABBR1, GABPB2, GAL3ST1, GALNT12, GANC, GATA3, GCFC2, GDI1, GEMIN8, GFPT1, GGACT, GIT2, GLO1, GM2A, GMIP, GNG10, GNL2, GOSR2, GPBP1, GPM6B, GPN1, GPR132, GPR152,
GPR161, GPR18, GPR34, GPRASP2, GPRASP3, GPSM3, GRAMD2B, GRAP2, GRIA3, GRIK5, GRK2, GTF2A2, GTF2H3, GTPBP1, GUCY2C, GYPC, H1-5, H2AC4, H2AX, H2AZ1, H2AZ2, H3C13, HAAO, HCLS1, HDAC1,
HDAC10, HDAC11, HDAC7, HECA, HECTD4, HELZ, HERPUD1, HGFAC, HHEX, HIBCH, HIC1, HIP1R, HLA-DMB, HLA-DOA, HLA-DOB, HLA-DQA1, HLCS, HLTF, HMG20A, HMGB1, HMGB2, HMGB3, HMGN3, HNRNPA1, HNRNPA2B1,
HNRNPD, HNRNPDL, HNRNPH1, HNRNPH3, HNRNPR, HNRNPU, HOXA3, HOXA7, HP1BP3, HPS3, HRH1, HRH2, HRK, HS3ST2, HSD17B8, HSH2D, HSP90AA1, HUWE1, ICAM1, ICE2, ICOS, ICOSLG, IER5, IFITM5, IFNGR1,
IFT25, IL10RA, IL16, IMMP2L, IMPDH2, IMPG1, INAFM2, INIP, INO80D, INSM1, INTS7, IQCB1, IRAG2, IRAK1, IRF2BP1, IRF9, ITCH, ITGA4, ITGB7, ITPR1, ITPR3, IVNS1ABP, JADE2, JAK2, JAML,
JARID2, JMJD1C, JMJD6, JMY, KAT6A, KBTBD11, KCNA7, KCNIP3, KDM2A, KDM2B, KDM3B, KDM5A, KHDRBS1, KIF11, KIF14, KIF15, KIF17, KIF20B, KIF21B, KIF22, KIF23, KIF2C, KIF9, KIT, KLF2,
KLHDC1, KLHL18, KLHL5, KLRK1, KMO, KMT2A, KNL1, KNSTRN, KPTN, KTN1, L2HGDH, LAMB3, LANCL1, LANCL2, LARP7, LAS1L, LBH, LBR, LCN12, LCP1, LETM2, LHFPL4, LIN9, LIPE, LMBR1L,
LMNB1, LMTK2, LPCAT1, LPCAT4, LRBA, LRCH1, LRCH3, LRIF1, LRRC18, LRRC4C, LRRK1, LRRK2, LRTM2, LRWD1, LSM3, LSM6, LSP1, LUC7L, LUC7L2, MAB21L2, MACROH2A1, MAFK, MAP4K2, MAP7, MAPK11,
MAPK13, MAPK14, MARCHF7, MARCKSL1, MARK3, MATR3, MBD4, MBNL3, MBP, MBTD1, MBTPS1, MCM10, MCM2, MCM5, MCM6, MCM7, MDM4, MDP1, MED1, MED30, MED31, MEF2C, METTL15, METTL26, MFNG,
MIER3, MIGA1, MIPOL1, MIS18BP1, MKI67, MND1, MNS1, MOB1A, MOB3A, MPHOSPH9, MPP2, MPZL1, MRTFA, MSH2, MSH6, MSI2, MSL2, MTA2, MTBP, MTHFD1L, MTTP, MYBPHL, MYEF2, MYL4, MYLIP,
MYNN, MYO1H, N4BP2, N4BP2L1, NAB1, NAIF1, NAP1L1, NAP1L4, NAPSA, NARF, NAV1, NCAPD2, NCAPG, NCAPH, NCBP3, NCCRP1, NCK2, NCOA2, NCOA5, NCOR1, NDC80, NECTIN1, NEDD4, NEK2, NELFE,
NEMP2, NFATC2, NFX1, NFYA, NGLY1, NIBAN3, NIPAL2, NIPSNAP1, NME4, NME9, NMRAL1, NOL7, NOP53, NOP56, NOPCHAP1, NOTCH2, NPAT, NR2C2, NR4A2, NR4A3, NRG2, NRM, NSD1, NSL1, NSMAF,
NSMCE4A, NUCKS1, NUDT16, NUDT17, NUDT8, NUF2, NUMA1, NUP210, NUSAP1, OFD1, OGA, OR13D1, OR51S1, OR6J1, OR6P1, ORAI2, PABPC1, PABPN1, PACS1, PAIP1, PAK1, PALB2, PALM2AKAP2, PAN3, PAQR9,
PARD3, PARD6G, PARK7, PARN, PARP1, PARP8, PARVG, PATZ1, PAXBP1, PAXIP1, PBK, PCDH1, PCLAF, PCMTD2, PDCD4, PDCD7, PDE4A, PDE7A, PDLIM2, PEAK1, PELI1, PFDN5, PFKFB3, PGAP6, PHACTR2,
PHF12, PHF19, PHF6, PHPT1, PHYKPL, PID1, PIGO, PIGV, PIK3CB, PIK3CG, PIK3IP1, PIK3R1, PIM2, PIP4K2A, PITHD1, PJVK, PKP3, PLAC8, PLCB4, PLCG1, PLCG2, PLEKHG5, PLEKHM3, PLK4, PLVAP,
PMAIP1, PNCK, PNISR, PNN, POGZ, POLB, POLD1, POLI, POLR1F, POLR3G, POU5F1, PPFIA4, PPIL4, PPM1K, PPP1R12A, PPP1R14A, PPP1R16B, PPP1R3G, PPP1R8, PPP4R3A, PPP6R2, PRDM11, PRIM1, PRIMPOL, PRKACB,
PRMT1, PROM2, PRP4K, PRPF18, PRPF38B, PRPF39, PRR11, PRR33, PRR7, PRRC2C, PRRG4, PSD4, PSIP1, PTAR1, PTBP2, PTCH1, PTEN, PTGER4, PTK2, PTMA, PTP4A3, PTPN22, PTPRCAP, PTS, PUM2,
PURB, PUS10, PXYLP1, R3HCC1, R3HDM1, R3HDM4, RAB11FIP4, RAB27A, RAB30, RAB3IP, RACGAP1, RAD21, RAD51D, RAD9B, RALGAPA1, RALGPS2, RANBP2, RAPGEF6, RASAL1, RASGRP3, RASGRP4, RASSF5, RAVER1, RBBP7, RBM10,
RBM25, RBM33, RBM39, RBM4, RBM41, RBM5, RBM6, RC3H2, RCC2, RCN3, RCSD1, RECK, REM2, REPS1, RERE, REV3L, REXO4, RFWD3, RFX3, RFX5, RFX7, RGS11, RGS18, RGS2, RGS3,
RHNO1, RHOBTB2, RICTOR, RIF1, RING1, RINL, RIOK1, RLF, RNASE12, RNASE6, RND3, RNF122, RNF138, RNF145, RNF150, RNF167, RNF227, RNF44, RNF8, ROGDI, RP2, RPF1, RPL11, RPL12, RPL13,
RPL18, RPL18A, RPL19, RPL21, RPL22, RPL22L1, RPL23A, RPL26, RPL27, RPL27A, RPL30, RPL32, RPL36, RPL37A, RPL39, RPL4, RPL5, RPL6, RPL7, RPL9, RPLP0, RPLP2, RPS10, RPS13, RPS14,
RPS15, RPS15A, RPS16, RPS19, RPS21, RPS23, RPS24, RPS25, RPS27A, RPS4X, RPS5, RPS6, RPS6KA5, RPS7, RPS9, RPSA, RRAGB, RSF1, RSRC2, RTN1, RTN4RL1, RUBCNL, RUNX3, RXRB, S100PBP,
SAAL1, SAMD13, SAP30, SAPCD2, SART3, SATB1, SBF1, SCAI, SCAPER, SCIN, SCLT1, SCMH1, SCRT2, SELENOH, SENP1, SENP6, SEPTIN1, SEPTIN6, SESN3, SET, SETD2, SETD7, SETDB2, SETX, SF1,
SF3B1, SF3B2, SF3B3, SFI1, SFPQ, SGF29, SGK3, SGO2, SH2B3, SH2D3C, SH3BP1, SH3BP4, SH3PXD2A, SHCBP1, SHLD2, SIAH3, SIGIRR, SINHCAF, SIPA1L3, SIT1, SKA2, SLAIN1, SLC12A3, SLC14A1, SLC25A23,
SLC25A42, SLC25A45, SLC25A53, SLC35E2B, SLC35H1, SLC37A1, SLC38A1, SLC44A1, SLC44A2, SLC46A3, SLC4A10, SLC6A13, SLC7A1, SLC7A6OS, SMAD4, SMAD7, SMAGP, SMARCD2, SMARCE1, SMC1A, SMC2, SMC4, SMG7, SMIM18, SMNDC1,
SMS, SNAPC3, SNRNP40, SNRNP48, SNRNP70, SNRPG, SNU13, SNX21, SOD1, SON, SOWAHA, SOX4, SP100, SPAG5, SPAG6, SPC24, SPINT2, SPOCK2, SPRED2, SRGAP3, SRRM1, SRRM2, SRSF1, SRSF10, SRSF3,
SRSF5, SRSF6, SRSF7, SSBP2, SSBP3, SSRP1, ST6GALNAC2, STAG2, STK17B, STK4, STMN1, STRADA, STX16, STX17, SUB1, SUCO, SUGP2, SUMO2, SUPT20H, SUPT3H, SUPT4H1, SUV39H1, SUZ12, SYNJ1, SZT2,
TAB2, TACC3, TAF1B, TAF1D, TAF4B, TAF7, TAF9B, TAFAZZIN, TAMALIN, TAOK1, TARDBP, TASOR2, TBC1D10C, TBC1D4, TBC1D8, TBC1D9, TBP, TCEA2, TCERG1, TCF7L2, TCOF1, TENM1, TERF1, TERF2, TESPA1,
TET1, TFAP4, THOC2, THOC7, THRAP3, THY1, TIA1, TICRR, TIMELESS, TINF2, TJP3, TK1, TLE3, TLN1, TMC4, TMEM117, TMEM131, TMEM156, TMEM231, TMEM243, TMEM91, TMIGD3, TMPO, TMPRSS9, TNFAIP8,
TNFRSF18, TNFRSF4, TNK2, TNRC6A, TOP1, TOP2A, TOP2B, TOPBP1, TP53, TP53BP1, TPM1, TPM2, TPR, TRA2A, TRA2B, TRAF1, TRAF3IP3, TRIB2, TRIM23, TRIM24, TRIM27, TRIM28, TRIM33, TRIM44, TRIM59,
TRIM7, TRIP11, TRIT1, TRMT112, TRMT1L, TRMT2A, TROAP, TRPT1, TSC22D1, TSC22D3, TSLIG3C, TSPAN13, TSPAN33, TSPAN9, TSPOAP1, TSPYL1, TSPYL4, TTBK2, TTC14, TTC5, TTC7A, TTC9C, TUFT1, TUG1, TUT4,
TXLNG, UBA6, UBE2C, UBE2F, UBE2S, UBR1, UBTF, UNC13D, USE1, USP11, USP12, USP35, UTF1, UTRN, UVRAG, VAMP1, VAMP2, VANGL2, VARS1, VARS2, VCAM1, VEZF1, VPS13A, VPS37D, VRK2,
VSX1, WAPL, WASL, WBP1, WDR5B, WDR6, WEE1, WIZ, WNK1, XAB2, YLPM1, YRDC, YTHDC1, ZBED3, ZBTB10, ZBTB20, ZBTB44, ZBTB46, ZC3H10, ZC3H12B, ZC3H12D, ZC3H4, ZC3H7B, ZC3HAV1L, ZCCHC18,
ZCCHC3, ZCCHC7, ZEB1, ZER1, ZFC3H1, ZFP36L1, ZFP37, ZFP62, ZFTA, ZFX, ZHX3, ZMYM2, ZMYM4, ZMYND11, ZNF184, ZNF217, ZNF22, ZNF263, ZNF280D, ZNF292, ZNF296, ZNF3, ZNF366, ZNF394, ZNF397,
ZNF48, ZNF496, ZNF512B, ZNF516, ZNF629, ZNF638, ZNF644, ZNF652, ZNF664, ZNF7, ZNF740, ZNF746, ZNF777, ZNF800, ZRSR2, ZUP1

Decreased expression (955):
LAPTM4A, IGSF8, SCARB2, PGRMC1, S1PR2, CYBA, LMTK1, OSTM1, NIBAN2, ATP6V0B, VPS35, SOD2, LGI3, GCSH, ERGIC3, SLC66A3, UCN, DNAJC14, GLB1, SMIM30, ACO2, SLC36A4, TSPAN4, ATP13A2, SKI,
EPB41L1, PRRG2, FAM3A, SLC35F6, NDUFS2, HADH, SPACA9, CHMP3, PEX5L, PSMB6, FIG4, TOM1, PF4, NECAP2, ATP6AP2, HIP1, EMC3, VPS26A, P2RX4, TWF1, PPARG, ETFRF1, CSF1, TMEM33, SORD,
TXNDC12, TCF25, CCDC22, LAYN, ST7, ARF1, NFIL3, PLXDC2, MED15, PDHA1, MAG, SPHK1, POR, RAB3D, AP5S1, MVK, PIWIL2, SEL1L, CEPT1, TCN2, RNASEK, ETFDH, PLEC, NDUFB4, ANXA5,
SLC18A1, PLAU, DOLPP1, LTBR, EPAS1, TMX1, UBTD1, TPD52L2, CISD1, UAP1L1, ZMYND15, PERP, TMEM37, DAB2, AP1S1, C6orf89, PLSCR4, ANXA2, PSMD8, TTC33, DESI2, RNASE2, LRRC8D, DAAM1, ARHGAP25,
CLN5, FAM3C, TIGAR, UGDH, PNPLA7, OCRL, CRAT, SLC27A6, ADO, GRN, TMEM185A, AWAT1, CAPZA2, SFXN3, YWHAB, TIMM8B, SVBP, PDP1, ABCC5, PLXNA1, NDUFS1, ENG, MTSS1, FRY, LIPA,
AHNAK2, ACO1, AARS1, GPR84, PELI3, DERL1, ARF4, VAPB, ALG2, SPINK2, UBE2L3, PTGIR, HMGN2, LRRC8B, MAN1C1, CABLES1, DENND10, CHPT1, COPRS, PLD3, FXYD5, ALG1, OSBPL11, HTR2C, ATP6V1G1,
PLEKHF1, RAB11FIP5, SOCS3, WDFY2, NR3C2, SIDT2, GPR137B, ADAM9, SIRT2, RHOA, GABARAPL1, BLVRB, PRDX1, SARAF, ECHS1, GET3, UGP2, ATG5, PECR, COLGALT1, IER3, LARS2, RTN3, GNPTAB, RHOC,
AGTRAP, ASNS, KLHL9, AP2A1, OPLAH, PLOD1, MINDY1, KANK3, FBXO32, PDCD6IP, ARHGAP24, CCL2, MOCOS, RNPEP, SPPL2A, TMEM60, CDK20, SNX12, FBXO22, CD84, NKX3-1, ABCD2, TMEM150A, LGI4, SLC17A4,
APBB2, CIB1, IDH1, BMPR2, CD151, OGDH, ADAM15, C1QB, FBXL2, PROS1, CCL24, IL11RA, CPED1, LXN, CDS2, CGRRF1, TNFSF13, SH3GLB2, BTBD17, DRAM2, ARL1, MFHAS1, TMEM120A, WDR62, RNASE4,
CXCL14, PRKCD, RABAC1, ACOT13, HNMT, TUSC1, TMEM160, DHCR7, ITSN1, GCLM, LAMTOR3, CD9, DSTN, KCNAB2, SURF4, RNFT1, PTGS1, AIFM2, EBP, BCAR3, IL17RC, ALG14, CDKN1A, KDELR1, GTSF1,
TRIM29, SMURF1, GPR146, CFH, FPGT, CTDNEP1, DBI, FIS1, PANK3, VMP1, MERTK, MSMO1, TMBIM6, INMT, MAN2A2, CYB5B, USP2, CRELD1, H6PD, COX5A, CEBPA, PMP22, HOMER3, CLDN23, GYG1,
C10orf143, MOCS1, RIPK3, SQSTM1, MOCS2, PDIA4, CAPN2, TMED5, MB21D2, MRTFB, BCAP31, IL12A, FUOM, CORO1C, VCAN, ACADS, SPSB2, PSD3, PDE4D, SCYL1, AQP9, STAB1, SEPHS2, TSPAN31, STX6,
LACTB2, APRT, TMEM132A, SOCS2, ABHD4, GNS, CANX, CHP1, SLC6A6, ASB4, ADAMTSL4, MMP19, SLC38A7, TIMP2, ETFBKMT, NKIRAS2, NSF, CERS2, PCMTD1, RREB1, TLR4, IGFBP6, DLD, SPTAN1, HEXB,
TGFBR1, SDCBP, CNDP2, PLIN3, UBE2R2, SYNJ2, SLC40A1, HSPA9, COXFA4L3, SMPD1, ALDOA, ATRAID, CYTH3, NPY, DDAH1, PTPN12, RDH14, ILRUN, TM9SF4, CTSL, SPRYD3, TM9SF1, KCNA3, ATP2B1, PLEKHG1,
NAGLU, YBX1, APOE, F7, TFEC, ACOD1, TTC13, MRC1, NANS, CLEC4D, RAB31, CYSLTR1, LAMC1, ESD, CD164, ARSA, ADAM10, ATP6V1B2, MFSD1, TRH, UBE2A, SNAPC5, FLNA, TMEM38B, MDM2,
STEAP3, SCAMP1, IDH3B, SNX7, CH25H, IL36G, HMGCS1, NRAS, CLEC7A, MGAT4B, RAB1A, SLC25A3, CNPPD1, MCOLN3, NAGS, NDUFA1, ANG, ZDHHC1, PAK1IP1, AKR1E2, BLVRA, SCAMP4, AZIN1, SGTA, NRG1,
ACOT9, DAGLB, ERC2, STT3B, CYTH1, CAMK2D, CLTC, CLN3, LGALS3, MAPRE2, SNX5, CD33, SLC71A2, SLC7A4, NCSTN, PLK3, SNX1, IL1R1, CDKL2, MITF, PGD, GNG5, ZDHHC5, LRRC27, RNH1,
C5orf15, DPP9, MARCHF8, RAB14, GALNS, PCYOX1, B3GNT7, GBA1, PHYHD1, TGFBI, IL18BP, EXTL2, KLC4, LONRF1, PRPS1, SAV1, MR1, TMEM202, SLC61A1, SPNS1, AFG3L2, PSMB10, ARPC1B, CLUH, SLAMF9,
GALK2, SAMD8, ME1, RBMS3, ATG7, DUSP3, GPX1, ETHE1, TPRA1, PLA2G15, AK8, DUSP13A, C1RL, CTSK, LRPAP1, KAT14, VPS26C, SRXN1, RDH11, C3AR1, DAG1, ARL8A, MROH1, DMXL2, MSN,
PRUNE2, RXYLT1, ANXA1, LPCAT3, PEF1, NAMPT, TMBIM4, GPR108, HGSNAT, CPEB1, AKT1S1, REEP5, CRLF2, MAEA, HCFC1R1, BNIP3L, BAG3, PLCD1, LONRF3, FURIN, IL33, TCHH, SGK1, TTYH2, GDE1,
RENBP, UBA1, LDLR, CLMN, TMEM41B, NLN, CCR1, CD93, ADAMTSL5, TXNRD1, PROX1, AGA, COMT, LPL, PDGFC, PDLIM1, ABHD5, AGPAT2, TMEM167A, DNPEP, CTSZ, CUL4A, SLC23A2, COMMD3, TECR,
EZR, MARCHF3, SLC31A1, SSBP4, ATP6V1A, GPHRA, SRPRB, MANEA, ALDH1A2, DENND2A, COX8A, SMPDL3A, SLC9D1, OIT3, MAPRE3, CREB3L1, F13A1, NTPCR, IGF1, BCL11B, MTX2, SEPTIN8, ANGPTL4, DIAPH1, ADHFE1,
MBNL2, SYNGR1, FBLIM1, LGALS1, DIAPH2, NCOA4, FAM89B, TCAF2, GAPDH, NQO2, FBXO30, KCNN3, PKM, RNF128, SBF2, NCBP2AS2, VPS13C, ESYT1, C19orf12, CTSB, PIGK, SYPL1, AP2M1, CCNG1, TMEM140,
DTNBP1, FAM20B, ATP6V1E1, MAPKAPK3, FNDC3B, WIPI1, ARL8B, PLEKHM2, RETREG2, GALNT6, SOAT1, TSPAN17, PFDN1, SEC14L1, NUDT19, ATOSB, CAST, PPARGC1B, STAC2, VPS29, LGALS9, FDFT1, ZFAND2A, SLC7A2, GLIPR2,
PTPRE, CNEP1R1, OLFML2B, SNX9, TCIRG1, CCDC71L, TRPM4, INTS12, ZNHIT1, NUP62, UBIAD1, CHD5, GNPDA1, CREG2, PTGR1, ETFB, PRELID1, SOCS6, CLCN7, OS9, IL20RB, TRIB3, HOPX, IQGAP1, DPP7,
PAFAH1B2, S100A10, RXRA, CMTM3, TAPT1, NAA20, LMBRD1, SCPEP1, TKT, PICALM, GOLT1B, MCF2L, ITM2B, ABCG1, KLHL25, PLPP3, SLC12A4, DDX1, ATP6AP1, ALG5, AP3M1, PEDS1, VIM, DNAJB11, ECM1,
CCBE1, COLEC12, DYNLT3, MVP, TMED2, SAR1A, RAB18, GAB1, TSPAN5, PRXL2C, ULK4, DHRS7, NRP1, NHSL3, PLEKHF2, SLC39A10, DAGLA, SLC38A10, ELOVL1, DLAT, TRAPPC2L, NCK1, MS4A8, SNX15, DENND4C,
COPB1, TNFSF13B, EXOC4, EDEM2, AOPEP, SPSB4, CD200R1, MMP8, NUS1, SEC23B, ENPP1, FTL, CUL2, SEC62, CCR2, GPR160, ATP6V1H, CALU, PIP5K1C, BATF, SLC48A1, SIGLEC1, NDUFS5, MSRB1, MYOZ1,
CA5B, DYNC1I2, KLF9, LHFPL2, DYNC1H1, SELENOF, CAV2, TREM2, TTC1, FNDC3A, ZCCHC24, HACL2, ABTB2, CAV1, RNF115, CLCN5, FAM78B, IPMK, UCP3, MFSD11, ACOX1, NDUFS7, TSPAN32, ASPH, COL15A1,
C3orf70, NIPA2, CISH, CEBPG, PLOD3, RUSC2, XYLT1, PSEN2, GNPTG, ATP6V1C1, EMILIN1, LMNA, SLC6A4, CD68, ACTN4, APH1A, CAMSAP2, MAN2B2, IL36R, IGF2BP2, HTATIP2, SGPL1, SGMS2, SCAMP2, FERMT3,
TACC2, ITGA5, WARS1, CTSS, ATP6V0D1, TMEM43, TBC1D9B, PIP4K2C, ATP6V0A1, CAPNS1, DDRGK1, PLK2, FECH, N4BP1, HEXA, ACAA2, IKBKE, SDHD, CD53, SDHA, CRYZL1, PNP, LRRFIP2, P2RY2, DAP,
ADIPOR1, MLKL, AP2A2, TRAPPC3, GLMP, LAMP2, MPV17L2, KCNK13, IL4R, MTM1, GRINA, RHBDF2, SORBS3, ADAM17, TLR2, TPP1, CENPB, SLC49A4, IL7R, HADHA, DNAJB14, GPAA1, MFGE8, CHCHD10, NCEH1,
GAA, MAVS, B3GNT3, UQCRC1, CSTB, OTOS, SLC39A12, AK2, GNG11, CAMK1, ALAS1, INHBA, DSE, CTSF, SBK2, NDUFB8, MGAT5, ITGB2, RGCC, YIPF5, ETFA, SERPINE1, IL12RB1, MYOF, MYDGF,
TMEM50A, CAPG, DOK2, MXI1, PTPN1, RRAGC, GHITM, PHLDB1, CREB5, SLC25A30, EDEM1, TMEM208, GSKIP, SLC39A7, TMEM256, FMN1, OLR1, TOLLIP, MANBA, TEX264, CIAO2A, SELENON, AMIGO2, MFSD12, GAS7,
LAMTOR1, OPHN1, FN1, ZRANB3, HS1BP3, SELENOK, CPT1A, VDR, FCRL2, TNFAIP2, EEPD1, CD63, IRF2BPL, B4GALT1, TANGO2, QRICH1, TMEM62, HMOX2, LRP1, CTNNB1, GLT8D1, PRDX4, EI24, IAH1, CYP4V2,
CD109, NDUFS3, NDUFB6, LGALS3BP, MPP1, CD44, SDHC, COA4, RRBP1, TBC1D2, ZNF703, LITAF, ANKRD66, WDR7, NUCB1, UQCRQ, NAPA, PEPD, ACYP2, ABCD3, RAB3IL1, SLC25A44, SLC2A1, HSBP1, PRDX5,
NHLRC3, HMBS, EDNRB, F10, CA13, NCLN, EMP1, CDC42EP4, MAP1LC3B, COMTD1, NFIC, RFTN1, VWF, SLCO2B1, ATP6V0D2, DNASE1L1, B3GLCT, DOP1B, BHLHE41, PON3, FLOT2, NNMT, PON2, TMEM9B, TMEM97,
LRP12, AOAH, RARRES1, LGMN, EIF4EBP1, CD14, CLTA, MCFD2, GALNT2, METRNL, DGKZ, TPCN2, CTSD, TNIP3, ANXA4, ARHGAP10, VASH1, POLM, APLP2, SCN1B, SPTLC2, KRT1, RTF2, H1-2, DNAAF9,
AFAP1L1, PI4KA, PDPN, RETSAT, PHLDA3
